Gene set: Dabrafenib_NCI-H661
Species: Homo sapiens
Database: Harmonizome dataset Tahoe Therapeutics Tahoe 100M Perturbation Atlas
Description: Dabrafenib perturbation in NCI-H661 cell line (Tahoe Therapeutics)
Set type: drug perturbation
Association: gene-drug perturbation associations by differential expression of gene following drug perturbation
Measurement: gene expression by RNA-seq

Increased expression (100):
- COL11A1 (collagen type XI alpha 1 chain)
- CTNNA2 (catenin alpha 2)
- HSP90AB1 (heat shock protein 90 alpha family class B member 1)
- VIM (vimentin)
- CADM2 (cell adhesion molecule 2)
- HDAC9 (histone deacetylase 9)
- UACA (uveal autoantigen with coiled-coil domains and ankyrin repeats)
- BMPR2 (bone morphogenetic protein receptor type 2)
- PCDH9 (protocadherin 9)
- CDH6 (cadherin 6)
- HSP90AA1 (heat shock protein 90 alpha family class A member 1)
- PCLO (piccolo presynaptic cytomatrix protein)
- MACF1 (microtubule actin crosslinking factor 1)
- COL5A2 (collagen type V alpha 2 chain)
- ITGAV (integrin subunit alpha V)
- NTM (neurotrimin)
- HNRNPA1 (heterogeneous nuclear ribonucleoprotein A1)
- NHSL1 (NHS like 1)
- FNDC3B (fibronectin type III domain containing 3B)
- APLP2 (amyloid beta precursor like protein 2)
- RBMS3 (RNA binding motif single stranded interacting protein 3)
- MYH9 (myosin heavy chain 9)
- CALR (calreticulin)
- HMCN1 (hemicentin 1)
- PARD3B (par-3 family cell polarity regulator beta)
- ADGRV1 (adhesion G protein-coupled receptor V1)
- EEF1G (eukaryotic translation elongation factor 1 gamma)
- ERBB4 (erb-b2 receptor tyrosine kinase 4)
- PCDH18 (protocadherin 18)
- EEF2 (eukaryotic translation elongation factor 2)
- CTNNA3 (catenin alpha 3)
- NFE2L1 (NFE2 like bZIP transcription factor 1)
- COL3A1 (collagen type III alpha 1 chain)
- TPM3 (tropomyosin 3)
- IMMP2L (inner mitochondrial membrane peptidase subunit 2)
- SAMD4A (sterile alpha motif domain containing 4A)
- PRELID2 (PRELI domain containing 2)
- RPL19 (ribosomal protein L19)
- RPL3 (ribosomal protein L3)
- SEMA3C (semaphorin 3C)
- LAMC1 (laminin subunit gamma 1)
- NACA (nascent polypeptide associated complex subunit alpha)
- SCFD1 (sec1 family domain containing 1)
- FOXG1 (forkhead box G1)
- ZEB2 (zinc finger E-box binding homeobox 2)
- DOCK5 (dedicator of cytokinesis 5)
- SLC38A2 (solute carrier family 38 member 2)
- RPL7 (ribosomal protein L7)
- APP (amyloid beta precursor protein)
- RAPGEF2 (Rap guanine nucleotide exchange factor 2)
- PRAG1 (PEAK1 related, kinase-activating pseudokinase 1)
- UTRN (utrophin)
- SEMA3D (semaphorin 3D)
- ROBO1 (roundabout guidance receptor 1)
- BNIP3 (BCL2 interacting protein 3)
- GPC4 (glypican 4)
- TOX (thymocyte selection associated high mobility group box)
- HNRNPC (heterogeneous nuclear ribonucleoprotein C)
- PCDH7 (protocadherin 7)
- BAZ1B (bromodomain adjacent to zinc finger domain 1B)
- ENO1 (enolase 1)
- EIF4G3 (eukaryotic translation initiation factor 4 gamma 3)
- ANXA1 (annexin A1)
- PDIA6 (protein disulfide isomerase family A member 6)
- HNRNPR (heterogeneous nuclear ribonucleoprotein R)
- TENM2 (teneurin transmembrane protein 2)
- HNRNPA2B1 (heterogeneous nuclear ribonucleoprotein A2/B1)
- ERRFI1 (ERBB receptor feedback inhibitor 1)
- PEG10 (paternally expressed 10)
- RIMKLB (ribosomal modification protein rimK like family member B)
- GOLIM4 (golgi integral membrane protein 4)
- DSCAM (DS cell adhesion molecule)
- NCOR2 (nuclear receptor corepressor 2)
- MYO10 (myosin X)
- LDHA (lactate dehydrogenase A)
- GPHN (gephyrin)
- HSPD1 (heat shock protein family D (Hsp60) member 1)
- SLIT2 (slit guidance ligand 2)
- SDHA (succinate dehydrogenase complex flavoprotein subunit A)
- CANX (calnexin)
- CSDE1 (cold shock domain containing E1)
- NRDC (nardilysin convertase)
- RAD51B (RAD51 paralog B)
- PRKDC (protein kinase, DNA-activated, catalytic subunit)
- LRRC4C (leucine rich repeat containing 4C)
- RPS2 (ribosomal protein S2)
- HSP90B1 (heat shock protein 90 beta family member 1)
- TM7SF3 (transmembrane 7 superfamily member 3)
- JMJD1C (jumonji domain containing 1C)
- MDN1 (midasin AAA ATPase 1)
- USP9X (ubiquitin specific peptidase 9 X-linked)
- DNAJA1 (DnaJ heat shock protein family (Hsp40) member A1)
- WNK1 (WNK lysine deficient protein kinase 1)
- GPNMB (glycoprotein nmb)
- CDH19 (cadherin 19)
- SLC2A3 (solute carrier family 2 member 3)
- PGK1 (phosphoglycerate kinase 1)
- ITGB1 (integrin subunit beta 1)
- PDIA4 (protein disulfide isomerase family A member 4)
- IRF2BP2 (interferon regulatory factor 2 binding protein 2)

Decreased expression (100):
TMSB10, BACH2, FOXP2, USP3, TSC22D2, RBM25, PTMA, G2E3, ZFAND3, ZC3HAV1, MRPS30, CENPE, RTN4, SPAG9, PFN1, RPS27A, CAVIN1, STRN3, WSB1, ACTG1, ARL6IP1, ZNF292, RAB7A, GNAS, RPS16,
HP1BP3, NUCKS1, HMGB1, ADAM9, MTF2, FBXO11, CXADR, KIF4A, RPLP1, PPP1R12A, BAZ2A, PUM1, TOP2A, RLF, NFAT5, BBX, GAPDH, TXNRD1, DNAJC1, WDR43, COG5, MKLN1, RPL35A, ZFPM2, EIF3H,
RPS21, H1-0, MCTP1, MAP1LC3B, ATP5F1B, BRWD1, TTK, AP3B1, EMP1, KHDRBS1, YES1, DEK, TMEM123, USP12, MDK, YWHAZ, ZNF385D, NFE2L2, RBM39, FNDC3A, BAZ1A, AK1, ARID4B, RPS24, SHROOM3,
RAD21, RPS13, KPNB1, DST, ZBTB35, TBC1D12, CKAP2, ASTN2, ASXL1, ECT2, PDSS2, BIRC6, RHEB, SRSF11, ZNF207, PDGFC, GNB1, ENAH, LATS2, TBL1XR1, ANK2, VAPA, AGTPBP1, SREK1, RALGAPA1
